CRCGN011_HEPG2_24H:B18
Homo sapiens, Harmonizome dataset Carcinogenome Chemical Perturbation Carcinogenicity Signatures

phenylephrine 1.27 um perturbation at 24 h in HEPG2 (Carcinogenome)

Set type: small molecule perturbation
Association: gene-small molecule perturbation associations by differential expression of gene following small molecule perturbation
Measurement: gene expression by L1000 assay

Increased expression (37):
- CSK (C-terminal Src kinase)
- HERC6 (HECT and RLD domain containing E3 ubiquitin protein ligase family member 6)
- MAMLD1 (mastermind like domain containing 1)
- CASP2 (caspase 2)
- NUDT9 (nudix hydrolase 9)
- BIRC2 (baculoviral IAP repeat containing 2)
- TLR4 (toll like receptor 4)
- PRR15L (proline rich 15 like)
- ABHD6 (abhydrolase domain containing 6, acylglycerol lipase)
- GATA3 (GATA binding protein 3)
- PLOD3 (procollagen-lysine,2-oxoglutarate 5-dioxygenase 3)
- ACKR1 (atypical chemokine receptor 1 (Duffy blood group))
- GPATCH8 (G-patch domain containing 8)
- BAD (BCL2 associated agonist of cell death)
- ADAT1 (adenosine deaminase tRNA specific 1)
- TIAM1 (TIAM Rac1 associated GEF 1)
- GPER1 (G protein-coupled estrogen receptor 1)
- RRS1 (regulator of ribosome synthesis 1)
- ST20-MTHFS (ST20-MTHFS readthrough)
- RPS6KA1 (ribosomal protein S6 kinase A1)
- LBHD1 (LBH domain containing 1)
- PLSCR3 (phospholipid scramblase 3)
- CFI (complement factor I)
- HOOK2 (hook microtubule tethering protein 2)
- BMP4 (bone morphogenetic protein 4)
- CCNF (cyclin F)
- IFI6 (interferon alpha inducible protein 6)
- KAT2A (lysine acetyltransferase 2A)
- ZNF443 (zinc finger protein 443)
- PPIC (peptidylprolyl isomerase C)
- ZNF783 (zinc finger protein 783)
- CYCS (cytochrome c, somatic)
- TCTN2 (tectonic family member 2)
- IGFBP6 (insulin like growth factor binding protein 6)
- PTH2R (parathyroid hormone 2 receptor)
- CREB5 (cAMP responsive element binding protein 5)
- MUS81 (MUS81 structure-specific endonuclease subunit)

Decreased expression (52):
- PCNA (proliferating cell nuclear antigen)
- TRIB3 (tribbles pseudokinase 3)
- ADI1 (acireductone dioxygenase 1)
- MRPS2 (mitochondrial ribosomal protein S2)
- ITFG1 (integrin alpha FG-GAP repeat containing 1)
- MAP7 (microtubule associated protein 7)
- CDKN1B (cyclin dependent kinase inhibitor 1B)
- COG7 (component of oligomeric golgi complex 7)
- CDC20 (cell division cycle 20)
- PEG10 (paternally expressed 10)
- FGFR4 (fibroblast growth factor receptor 4)
- GNA11 (G protein subunit alpha 11)
- GNAS (GNAS complex locus)
- CCNB2 (cyclin B2)
- WASHC4 (WASH complex subunit 4)
- SLC35F2 (solute carrier family 35 member F2)
- SUPV3L1 (Suv3 like RNA helicase)
- PKIG (cAMP-dependent protein kinase inhibitor gamma)
- MPO (myeloperoxidase)
- XPNPEP3 (X-prolyl aminopeptidase 3)
- CCDC28A (coiled-coil domain containing 28A)
- PLEKHS1 (pleckstrin homology domain containing S1)
- H1-10 (H1.10 linker histone)
- SLC22A4 (solute carrier family 22 member 4)
- VPREB1 (V-set pre-B cell surrogate light chain 1)
- DNAI1 (dynein axonemal intermediate chain 1)
- PPP4C (protein phosphatase 4 catalytic subunit)
- TSC1 (TSC complex subunit 1)
- SPEF1 (sperm flagellar and cilia associated 1)
- UBAC1 (UBA domain containing 1)
- EHMT1 (euchromatic histone lysine methyltransferase 1)
- EYA1 (EYA transcriptional coactivator and phosphatase 1)
- ZMYND10 (zinc finger MYND-type containing 10)
- PIERCE1 (piercer of microtubule wall 1)
- CFAP45 (cilia and flagella associated protein 45)
- SESN1 (sestrin 1)
- ZDHHC11B (zDHHC palmitoyltransferase 11B (putative))
- RAB36 (RAB36, member RAS oncogene family)
- MYLIP (myosin regulatory light chain interacting protein)
- GPR27 (G protein-coupled receptor 27)
- PCK2 (phosphoenolpyruvate carboxykinase 2, mitochondrial)
- TBXT (T-box transcription factor T)
- CFAP44 (cilia and flagella associated protein 44)
- SH3GL1 (SH3 domain containing GRB2 like 1, endophilin A2)
- PHF7 (PHD finger protein 7)
- ENC1 (ectodermal-neural cortex 1)
- ZBBX (zinc finger B-box domain containing)
- ZSCAN5A (zinc finger and SCAN domain containing 5A)
- RAB30 (RAB30, member RAS oncogene family)
- IFT88 (intraflagellar transport 88)
- TENM3 (teneurin transmembrane protein 3)
- PDSS2 (decaprenyl diphosphate synthase subunit 2)
